Gene list: BC-43-PD20_0.01uM
Species: Homo sapiens
Database: Harmonizome dataset NIBR DRUG-seq U2OS MoA Box Gene Expression Profiles
Description: Dose=0.01uM, GPR52 agonist-1, GPR52 agonist targeting GPR52 (Novartis, 59193920)
Link: https://pubchem.ncbi.nlm.nih.gov/compound/59193920
Set type: drug perturbation
Association: gene-drug perturbation associations by differential expression of gene following drug perturbation
Measurement: gene expression by RNA-seq

Increased expression (2):
PPDPF RPS18

Decreased expression (2):
- PKN1 (protein kinase N1)
- SRPRA (SRP receptor subunit alpha)
